Organism: Homo sapiens
Source: Harmonizome dataset LINCS L1000 CMAP CRISPR Knockout Consensus Signatures
Set type: gene perturbation
Association: gene-gene associations by differential expression of gene A following perturbation of gene B
Measurement: gene expression by L1000 assay

Increased expression (250):
ANXA3, TNFSF10, IFI44L, TLR4, CXCL8, SOX11, FABP4, BMP4, ISG15, MS4A3, PLK2, ALDH1A1, FABP7, F2R, RFC5, CEACAM6, SLC12A2, IFIT3, GLIPR1, ARHGDIB, ANO1, KRT81, SFRP1, MNDA, KRT7,
GNAS, IFI27, PADI2, REEP5, TIMP3, CCN2, PHLDA1, IKBKE, ADH1B, KRT19, TIGAR, CNN3, CDH1, CAVIN2, TACSTD2, OAS1, MGP, TBC1D9B, GUSBP3, ELANE, PEA15, CRK, TM4SF1, MX1, CALCRL,
CEACAM1, GASK1B, GABRP, MPO, ELF5, ASPN, ZDHHC6, CES1, PLAU, ST3GAL6, JPT1, IFIT1, KIF14, NEK7, CORO1C, TEX10, AKR1B10, CLIC5, CTTN, OAS3, MYBPC1, SFRP4, MMP7, FZD6, CYP4B1,
RAI14, MARCKS, OAS2, RTN2, ELF1, JAG1, CLC, CAV2, F2RL1, YIPF5, EPCAM, ATP6V1G1, ITGA6, PLS3, HACD3, CPA3, TCN1, ABCA1, H2BC12, PRNP, EMCN, FAM171A1, TSPAN31, MYO1B, CD55,
TGFBR2, TRIM22, COL10A1, FABP5, TRIM32, CD200, CSRP3, GOLM1, FBN1, CCNA1, TM6SF1, DPP8, HPGD, NAV3, ANXA1, EXOC5, OSTF1, CXADR, OGN, FUT8, SLC7A7, RAB11FIP1, CYB5B, SERPINB9, ZNF430,
IFNGR1, PHACTR2, RSAD2, GRAMD2B, RASSF2, IDI1, THBD, CCL2, ADD3, CLDND1, ZNF652, MYO5C, ARHGAP29, PON3, HS3ST1, NPEPL1, WSB2, CD59, EPB41L4B, NFIB, SPARC, DEFA4, SAT1, RIN2, HACD1,
TMOD3, MAPK13, ZKSCAN1, IRS2, ETV1, LAMA3, GPX2, LGALS13, TENT5A, CANX, AKAP12, FKBP14, EGFL6, ANOS1, ZBTB20, ARPC5, SLC16A1, DCHS1, PDIA3, ANXA2P2, KLHL9, AZGP1, SP100, LXN, WWTR1,
ADGRF5, GINS4, PDE4B, AP1S1, TRIM14, ARHGEF6, PTGER4, DEFB1, ST6GALNAC5, CITED2, SLC16A4, PDLIM5, IL33, PAK1, SLC25A46, FGD6, GSTA1, CKS2, SMCO4, IL1A, PRTN3, MB, QKI, SPINT2, IFI44,
ASCL1, IFI16, S100A10, STX12, MPHOSPH8, CAPRIN1, ADAM10, PLN, CDC42, AGPAT5, SMAD5, CYB5R2, ID3, CORO1A, NKX2-1, PRRC1, COL11A1, ROPN1B, FAR2, ABLIM1, PLEKHB1, LGALS3BP, CORO2A, FGF9, COPA,
ACTA1, PCTP, CEP15, LDAH, RXYLT1, VTCN1, DSC2, TGFB2, FIS1, HBEGF, COX7B, RIGI, SP110, CHEK2, MTUS1, FXYD3, NREP, AKT3, BMAL2, HPS5, UBE2H, ADAM12, NDUFA8, CHI3L2, METRN

Decreased expression (249):
SSBP2, FGFR3, AQP3, CA12, AHNAK2, SCG5, SPRED2, ZNF395, MAP7, HOPX, CXCR4, IMPA2, IPO13, WDR7, SLC3A1, CBS, PPL, CHKB, CHN2, DLK1, CDKN2C, C2CD2, LAMA5, NPTX2, ANPEP,
SYNGR3, FASN, RAMP1, IQSEC1, ACADVL, SERPINI1, DEGS1, WDR13, FTH1, SLC25A6, OSBPL3, TIMM17B, UROD, TFF1, CXCL3, SLC38A1, CDCA4, CDC20, EPHB6, LPCAT1, ANGPTL4, CGA, NPY, ENO2, ABCA2,
KRT17, COL1A2, RASGRP1, NNMT, PRKCSH, INA, DGS2, KRT16, ZIC1, CHST2, CRTC3, IDO1, RCAN2, CSK, CXCL14, RASIP1, SPINK2, VAMP2, SKIC2, SIX2, PFKP, STXBP2, SCUBE2, FKBP1B, TGFB1,
TUBB2B, MAZ, CENPT, INTS1, CNPY3, COL6A2, ACAA2, SLC4A4, MGLL, HOXB2, CTSA, CEP57, FZD10, HS2ST1, PYGB, PI4KA, NRGN, ISYNA1, TIMM22, PITPNC1, SDC2, FOXD1, NEFH, CP, GPER1,
SMARCB1, PLD3, SLC27A3, CALML3, IGFBP5, PDLIM4, SERPINB3, ZNF217, KLK11, STK25, SERPINB4, XK, PTP4A2, CXCL2, TRAF5, LEF1, CAPN15, DSP, RERE, ENPP2, DDX11, ADCY9, RNF19B, PHGDH, THOC6,
PRSS21, MINK1, CLTB, XAB2, PLOD2, COL2A1, CTBP1, TNFRSF14, PPDPF, BASP1, TMPRSS4, FAM53B, ARAF, MAP2K2, MYBL1, SF3A2, KIF13B, ADM, SLC12A7, TBL3, RETREG2, TUBG1, MCOLN1, LAMP5, FGFR1,
CDC42BPB, MOK, MNT, CPSF1, P2RX5, AMDHD2, PCK1, CD7, HOXC10, MAP1A, NUCB1, PENK, SPINK5, TLN1, ST18, EVA1B, CCNE1, TMEM106C, VCAM1, TWIST1, BRD4, QPRT, NVL, LOXL1, SIDT2,
HOXC6, POLR2D, TPD52L2, KLF11, ABCA7, COXFA4L2, USP22, COL3A1, TRIM28, PCSK1N, PDCD4, TBCD, TBL1X, ELF4, SLC7A8, GALC, MAN1C1, DENND4B, MRPS15, KLHDC2, MRTFB, PKP1, PCGF2, SLC75A1, PDE2A,
TIMP1, SERPINB6, HCFC1R1, NME3, TCIRG1, SPAG7, ARHGEF18, H2AC25, PCOLCE, COL1A1, HDAC9, TSC2, TRIM8, EGLN3, CHI3L1, JAG2, TACC3, GUSB, TECR, FAM117A, VARS1, EHMT2, ATP2A3, SERPINF1, EHBP1L1,
LTBP2, TRIM29, MT1M, TOP2A, ATP2B1, COL18A1, DDX39A, NELL2, EPHA4, GCHFR, NBAS, NDRG1, NARF, PCSK1, TRAPPC4, PLXNB2, MYG1, BSG, HIC2, VEGFB, EMX2, BCAT2, ABHD6, CNOT3

Gene set: NCAPG
non-SMC condensin I complex, subunit G. This gene encodes a subunit of the condensin complex, which is responsible for the condensation and stabilization of chromosomes during mitosis and meiosis. Phosphorylation of the encoded protein activates the condensin complex. There are pseudogenes for this gene on chromosomes 8 and 15. Alternative splicing results in multiple transcript variants. [provided by RefSeq, Aug 2012] (NCBI Entrez Gene Database, 64151)
Link: https://ncbi.nlm.nih.gov/gene/64151
